Gene set: Stat3-Dependent Autoregulatory Blimp-1 Antagonism GSE110176 1
Species: Mus musculus
Database: Enrichr library RNAseq Automatic GEO Signatures Mouse
Study: GSE110176
Set type: genes differentially expressed between conditions of a GEO RNA-seq study

Up-regulated or higher (250):
2310033P09Rik, 3110001I22RIK, Aacs, AC245272.1, Acly, Actb, Actg1, Actl6a, Ada, Ahsa1, Alyref, Amd2, Ap1s1, Apoo, Atox1, Atp10a, Atp5f1b, Atp5mc1, Atp6-ps, Bccip, Bdh1, Bola3, Bop1, Bysl, C1qbp,
Calm1, Ccdc124, Ccnd3, Cdc34, Ces5a, Cfl1, Cib1, Cinp, Cltb, Cndp2, Comtd1, Coq4, Coxfa4, Ctu2, Dbi, Ddx39a, Ddx5, Dhcr24, Dhrs4, Dph3, Dynll1, Ebna1bp2, Eef1a1, Eef1akmt1, Eef2,
Eif3b, Eif4a1, Eif4g1, Eif4g2, Eif5a, Eif6, Eipr1, Epop, Erh, Erhrt-ps, Exosc2, Fahd1, Fasn, Fastkd2, Ftsj3, Fus, Gadd45g, Gar1, Gart, Gemin4, Gm10053, Gm10108, Gm10146, Gm10273, Gm11847,
Gm13328, Gm13835, Gm14017, Gm15500, Gm1818, GM20390, GM20503, GM21967, Gm21972, Gm27029, Gm5641, Gm9761, Gnl3, Gpatch4, Grwd1, H1f2, H2az1, H3f3b, Hgh1, Hnrnpa2b1, Hnrnpab, Hnrnpk, Hnrnpu, Hras, Hsp90ab1,
Hspa8, Hspbp1, Id2, Idh3a, Idi1, Ifrd2, Igfbp4, Ipo4, Jrk, Jun, Kdm8, Klhdc4, Kti12, Lyar, Mad1l1, Magoh, Mcm2, Mcm5, Mocs3, Mrpl20, Mrpl41, Mrpl55, Mrps2, Msn, mt-Co1,
Mthfd1, Mybbp1a, Myh9, Nanp, Nbn, Ncbp2, Ndufa1, Ndufa11, Ndufa12, Ndufa5, Nefh, Nhp2, Nifk, Nme1, Noc2l, Nolc1, Nop16, Nop56, Npm1, Nt5c, Nudt1, Nudt19, Orc1, Pabpc1, Pbdc1,
Pfn1, Phb1, Pigz, Pinx1, Pkm, Polr2j, Polr2l, Pop1, Ppa1, Ppan, Ppia, Ppih, Prdx1, Prmt1, Prmt7, Prpf31, Psenen-ps, Psmb2, Psmb3, Psmb5, Psmc2, Psmc4, Psmc5, Psmd12, Psmd13,
Psmd6, Psmd7, Ptma, Ptprc, Pus7l, Pusl1, Pwp2, Ran, Ranbp1, Rars1, Rbm19, Rcc1l, Rexo2, Romo1, Rpl19, Rpl29, Rpl4, Rpl7l1, Rpl9, Rplp0, Rplp1, Rpp38, Rps19, Rps3, Rps4x,
Rps8, Rras2, Rrp15, Rrs1, Ruvbl1, Sec13, Sir2l1, Slc35b1, Slc35g1, Snapc5, Snrpb, Snrpd3, Socs1, Spn, Srm, Srrm2, Srsf3, Syk, Synpo, Tars1, Tasp1, Tbrg4, Tfdp1, Tfrc, Tgm2,
Timm13, Tmem160, Tmsb4x, Tnf, Tnfsf14, Tomm6, Lcp1, Tpm3, Tpt1, Trmt6, Tsfm, Ttc27, Tuba1b, Tubb5, Tyms, Tyw2, Uba1, Uchl3, Uqcrq, Vim, Wdr18, Xylb, Yae1d1, Yrdc, Zfp708

Down-regulated or lower (250):
Trgv1, Vmn2r84, Rbm20, Lin7b, Gm2606, Zbtb20, Zfp629, Tle2, H3f3c, Scd4, Ace, Gipc3, Tmem51, Srms, Apc2, Gm6563, Mgat3, Fam171b, Kif19a, Vps13d, Rpl17-ps9, Ajm1, Lcorl, Ggt5, Hgfac,
Sh3tc1, Gm5559, Aadacl2fm2, Pparg, 4930526A20Rik, Rufy2, Ighd, Bahcc1, Tmem141, Baiap3, Spef1l, Gm5093, Rcn3, Trdv5, Arhgap26, Prrt1, Chl1, Batf3, Tcea3, Hsf5, Gm13453, Gm2541, Gm8661, Me1, Fyco1,
Gm11263, Rpl18-ps2, Trav9d-4, Tbx19, Rps10-ps2, Eml1, Mef2b, Lyn, Ica1l, Arhgef25, Slc6a19, Tspan2, Sik1, Gm5430, Ryr3, Padi4, Impdh2-ps, Gpnmb, Maml3, Tfr2, Zfp583, AC139131.1, Arl11, Cd38, Gm42420,
Sike1, Rpl17-ps10, Neu1, Kdm7a, Gpr141, Gm5276, RP24-285L8.2, Rpl17-ps4, BC016579, Cmtm8, Dleu7, Gm18752, Gm10313, Trgv4, Gm11879, Oit3, Chdh, Runx2, Nhsl2, Prss2, Pbx4, Dynlrb2, Ablim2, Pls1, Rpl21-ps11,
Dnajc6, Gm2163, Cdc27, Cables1, Spred3, Gm37988, Adgrg1, Rtkn, Klrk1, Gm15846, Gm4204, Prex2, Gm2451, Plag1, Map3k19, Nxpe1-ps, Gm7558, Samtor, Gm4654, Lpo, Gm17541, Fxyd7, Baiap2l2, Gsap, Try5,
Bmpr2, Gm7833, Gm10291, GM20671, Hacd4, Lgi4, Ajuba, Gm18782, Nlrp3, Map3k9, Enam, Atp1a3, Trav15-2-dv6-2, Ccl5, Arrdc4, Bmerb1, Zfp575, Gprasp2, GM15440, Tigit, Rpsa-ps2, Slc7a7, As3mt, Eeig2, Wipi1,
9130008F23Rik, Tmprss4, Nrbp2, Mettl3, Ikzf2, Ccn4, Pecam1, Ldhd, Rassf4, Gm13436, Gzma, Catsperg1, Spock2, Adam6b, Myadm, Nfe2, Gm16335, Pianp, Gm7729, Plekhg2, Arnt2, GM20489, Gm8250, Tnrc6a, Muc3a,
Fxyd1, Hdac11, Spmip4, Gm11759, Gm12961, Mmp11, Asb2, Rfx3, Gm17022, Gm5859, Pkhd1l1, Gm8302, Pacsin3, Arap3, Adam33, Plp2rt, Shisa7, Apold1, Lrrk1, Pde4d, Cp, Adss1, Npc1l1, Ybx2, Mpzl2,
Bmf, Tmeff1, Gm9821, Sh3gl3, Mt3, Rps8-ps5, Lars2, Slc3a1, Ifi44, Cpne6, Sccpdh, Carf, Brdt, Ubn2, Ccdc39, Atp1b2, Zfp260, Tmem40, Gm15746, Akap7, Abhd12b, Flywch2, Cldn10, Tmem150b, Ly6c2,
Gucy2e, Ssh2, Trav7d-2, Anapc16, Maf, Orm3, Mei4, Gm5239, Gm20521, Shisa2, Agtr1a, Gm10916, 1810018F18Rik, Cdhr4, Tmem35a, Haao, Nbeal1, Rnase4, Gm11425, Gm6254, Prdm1, Gm10154, Syngap1, St8sia4, Stard10
